Gene list: Genes Up-Regulated In HD Grade 3 Markers In Human Frontal Lobe BA4 (HG-U133B) GSE3790
Species: Mus musculus
Database: Enrichr library HDSigDB Mouse 2021
Study: GSE3790
Set type: gene signatures collected for Huntington's disease research
Resource: https://www.hdinhd.org/

Genes (148):
Slc44a3 Anapc4 Fndc3b Hepacam Maco1 Cep70 Gna14 Rpl18 Brwd1 Ikzf1 Cfap91 Serbp1 Lrrc3b Usp37 Ubqln4 Masp1 Virma Rasd1 Rnf144b Rell1 Ngb Ak4 Klhl15 Nadk2 Iffo2
Crb1 Fam117b Itpripl2 Hs3st3a1 Fer Pcdh18 Dock7 Hs3st3b1 Farp1 Dnajc1 Nr2f2 Crebrf Pirt Acsl5 Ddx21 Tmed10 Pbdc1 Ubac2 Fam20c Fam110c Eya3 Rab12 Hnrnpu Emp2 Nfatc2
Ctu2 Trim47 Ints6l Smad1 Ankrd22 Igdcc4 Mfhas1 Slitrk4 Tshz2 Ip6k2 Anks1b Prdm16 Scara3 Zdhhc22 Tusc1 Galnt16 Med26 Slc14a1 Ddit4l Calhm6 Mideas Cp Jmy Dnah1 Runx2
Tmem200c Ppara Ahctf1 Cachd1 S1pr3 Vasn Midn Kat6a Sfmbt2 Luc7l Smad4 Steap4 Yap1 Nhs Ttc39c Ppp1r18 Rpl22l1 Ssu72 St8sia4 Tgfbr1 Slc26a2 Phpt1 Dtx3l Ap4s1 Rsf1
Adcyap1r1 Tgfb2 Kbtbd12 Rnf135 Kmt2a Zbtb33 F11r Smad5 Angptl4 Rdh10 Ccdc88c Socs3 Fosl2 Prkg1 Cpne8 Ppm1a Fign Brd4 Gabrg1 Nop58 Pik3ap1 Cdip1 L3mbtl3 Glis2 Stk35
Khdrbs3 Disp2 Nkain4 Bcr Zbtb10 Abi3bp Zc3h6 Irf2bpl Sp4 Crispld1 Eif1ad Otulin Arx Ptpn21 Gatad2b Tmem164 Banp Ints10 Tiam2 Rbm17 Zbtb4 Lancl3 Cables1
